Organism: Homo sapiens
Source: Enrichr library LINCS L1000 Chem Pert Consensus Sigs
Set type: genes differentially expressed after treatment with a drug or compound
Resource: https://maayanlab.cloud/sigcom-lincs/#/Download

Up-regulated or higher (248):
A2M, ABL1, ACVR1B, ADD3, ADH1C, AGTR1, AK4, AKR1B10, ALDH1A2, ALDH3A1, ALDH3B1, ALDOA, ALOX5AP, AMACR, AOC1, APOD, APOL1, AQP3, ARHGEF10, ARHGEF6, ASPA, ATP5MC2, BAMBI, BAZ1A, BBOX1,
BCHE, BHMT, BPHL, BTG1, BTG2, C1R, C1S, C2CD5, C3, CA12, CAPN3, CAST, CD74, CD79A, CD81, CDC20, CDK14, CFB, CFI, CHL1, CLCA2, CLEC11A, CLIC4, CNR1, COL4A5,
COMT, COPS7A, CORO1A, COTL1, CP, CRYAB, CSRP2, CST7, CTSC, CTSH, CXCL12, CXCL9, CYBA, DCXR, DDT, DEFB1, DHFR, DNAJC12, DPEP1, DRC9, E2F2, ECI2, ECPAS, EHHADH, ENPEP,
F3, FABP7, FAIM, FAM149A, FAXDC2, FCGBP, FCGRT, FKBP3, FOLR1, FSCN1, FTO, GALC, GAS1, GATM, GLDC, GMDS, GNAI1, GNAQ, GPI, GPM6B, GSTA1, GSTP1, GYS1, HIBCH, HLA-DPA1,
HLA-DRA, HLA-DRB1, HLTF, HMG20B, HPRT1, HSDL2, HSPA2, IDO1, IFI16, IFITM1, IGFBP2, IGFBP5, IL2RG, IL33, IMPA2, IMPDH2, ITM2C, ITPRID2, JCHAIN, JPT1, KCNJ15, KCNJ16, KHK, KRT5, KRT6A,
KYNU, LANCL1, LBH, LPXN, LSM5, LTF, MAGEA3, MCAM, MCM5, MED24, MEIS2, MEPCE, MINDY1, MMP12, MRPL40, MRPS16, MSRB2, MSX1, MT1E, MT1F, MT1G, MT1H, MT1HL1, MT1M, MT1X,
MT2A, MXI1, MYLK, MZB1, NASP, NDRG1, NDUFA1, NDUFA3, NME4, NR2F2, OARD1, P4HA1, PABPC4, PADI2, PAN2, PBLD, PDZD8, PDZK1IP1, PELI2, PFKL, PFKP, PIGP, PIR, PLAAT4, PLCG2,
PLSCR4, PLXDC1, PODXL, POU2AF1, PTPRK, PTPRZ1, PTTG1, PUF60, QDPR, RAC2, RALBP1, RARRES1, RASSF4, RBM47, RCN1, REEP5, RNF167, RPS4Y1, RRAGD, RUVBL2, S100A7, SCNN1A, SELENBP1, SERPINB1, SERPINB3,
SERPINB4, SETBP1, SFRP1, SLC16A4, SLC22A5, SLC24A3, SLC25A11, SLC2A5, SLC39A8, SLC3A1, SLC4A1, SLC4A4, SLCO2B1, SLIRP, SNRPF, SORD, SPARCL1, SPOP, SRPX, STC1, STOM, SUCLG2, TBC1D4, TCFL5, TCN1,
TFPI, TFPI2, TGM2, TIMM13, TMEM176B, TMT1A, TNC, TNFSF10, TOX3, TRAP1, TRAPPC3, TRIOBP, TRIP6, TSPAN8, TUBB, TXN, TXNIP, UAP1, UBE2S, UQCR10, VWA5A, WFDC2, ZNF395

Down-regulated or lower (241):
ABLIM1, ACOT9, ADIPOQ, ADO, AMIGO2, ANGPT1, APP, AREG, ARG2, ARNT2, ASNS, ATG101, BCAT1, BEX3, BTBD3, C2CD2, CADM1, CCDC92, CCN4, CCT5, CD36, CD52, CD55, CEMIP, CGRRF1,
CHAC1, CHRNA3, CLDN3, CLIC3, COL10A1, COL2A1, COMP, CPB1, CPE, CRIP2, CST6, CTSA, CTSZ, CXCL2, CYB5R1, CYB5R2, DACT1, DDAH1, DDIT3, DDX21, DENND1B, DHDDS, DLC1, DNAJA3, DPYSL2,
DUSP11, DUSP12, EDEM1, EEF1A2, EFR3A, EGR2, ELN, ELOC, EMP1, EPB41L4B, EPHA2, EREG, ESR1, EXT1, F2RL1, F5, FABP4, FBXO2, FDPS, FEZ1, FHL2, FILIP1L, FKBP4, FOSL1, FST,
FUT1, GADD45A, GCH1, GDPD5, GLRX2, GOT1, GPC3, GTF2B, GULP1, HAPLN1, HBB, HDAC9, HEBP2, HIF1A, HLA-DQA1, HOPX, HSD17B2, HSPB7, HYOU1, IFNGR1, IKZF1, IL13RA2, IL1R2, IL32, ILF2,
ISG15, ITGA2B, KCMF1, KLF6, KRT23, KYAT3, LAMC2, LAMP5, LBP, LEPROTL1, LGALS4, LMO3, LPIN1, LRRC8B, LRRN3, MANF, MAP4K3, MAP7, MCOLN1, MEF2C, MEOX2, MEST, MFAP2, MICAL2, MMP2,
MRPL9, MYBL1, MYCN, NAP1L3, NBPF10, NFATC4, NMNAT2, NOTCH2, NPAS2, NPTX2, NTAN1, NUDT11, ORC1, PAFAH1B1, PANK3, PAPSS2, PDIA3, PDPK1, PEG10, PHACTR2, PHLDA1, PHLDA2, PKIA, PLA2G2A, PLCXD1,
PLEKHM1, PLXNA2, PMM2, PNO1, POGK, POLR3C, PPBP, PPIB, PRKCZ, PRR15L, PRSS3, PSMA4, PTGER4, PTGIS, PXDN, RAN, RBP4, RCN2, REC8, RELB, REXO2, RHOD, RPF1, RRM2, RRS1,
S100A10, S100A8, SAMD4A, SC5D, SDC2, SDC4, SELENOF, SFRP4, SH3GL3, SLC38A1, SLCO3A1, SLCO4A1, SLFN12, SMAD3, SNRPB, SNX7, SOCS2, SOS1, SPINK2, ST6GALNAC5, STAP2, STK10, STMN2, STX3, TAGLN3,
TDP2, TENT4A, TES, TFRC, THBS1, THBS2, TIGAR, TIMM17A, TIMP2, TLR4, TM4SF1, TM4SF4, TMEM70, TMSB10, TMSB15A, TNFRSF10B, TNFRSF12A, TRAF5, TRAPPC4, TREM1, TRIB1, TRIB3, TUBA1A, TUFT1, TWIST1,
TXNDC9, UPP1, UTP25, VPS28, VPS72, WASHC5, WTAP, YWHAQ, ZC2HC1A, ZFP36L2, ZNF217, ZNF331, ZNF365, ZNF415, ZNF586, ZNF83

Set: YM-976
